# Defined Magnitude Intraocular Elevation GSE122205 1

Organism: Mus musculus
Source: Enrichr library RNAseq Automatic GEO Signatures Mouse
Set type: genes differentially expressed between conditions of a GEO RNA-seq study

Up-regulated or higher (250):
2510009E07Rik, 2610008E11Rik, 6820431F20Rik, 9330151L19Rik, Abcd2, Adap1, Adgrl2, Aff4, Ago2, Alg11, Ank2, Apoo-ps, Appl1, Arcn1, Arel1, Arhgap12, Arhgef26, Arhgef6, Arl8b, Arnt, Astn1, Atp2c1, Atp7a, AW549877, Axl,
B3gat2, BC034090, Bltp1, Calu, Camkv, Caprin1, Caprin2, Carm1, Casd1, Ccdc17, Ccdc85a, Ccnd1, Cd164, Cd2bp2, Cdc42se2, Cdc7, Cetn3, Chm, Chp1, Clgn, Cnot1, Colgalt1, Copb1, Cp, Cse1l,
Cstf2, Cstf2t, Cttn, Cyb561, D130043K22Rik, Dcun1d4, Ddx3y, Ddx5, Depdc5, Dgkb, Dlg2, Dnah7b, Dpp6, Dpp8, Dpy19l1, Dst, Dtna, Eif2s3y, Eny2, Eri2, Erlin2, Esrrg, Fam76b, Focad, Frem1,
Fstl5, Furin, Gabra1, Gcnt2, Gfod1, Glce, Gm20482, Gm21092, GM21897, Gm28035, GM28048, Gm6483, Gpnmb, Gria4, Grik2, Grip2, Grm3, Gsk3b, Hccs, Hif1a, Hjurp, Ift80, Ift88, Ints6l, Irs1,
Itfg1, Jam2, Jph4, Kcnj8, Kctd21, Kdm4c, Kdm5d, Kif2a, Klhdc10, Klhl24, Kmt2c, Kpna2rt, Lamp5, Ltn1, Lypd6, Macf1, Map4k2, Mark3, Matr3, Mbd1, Mcm8, Mmgt1, Mtmr4, Myo5a, Myo9a,
Naa25, Nalcn, Nampt, Ncald, Ndnf, Ndst3, Nell1, Nhlrc3, Nmnat3, Nr1d2, Nsmaf, Nup58, Ogt, Olfm3, Orc5, Ormdl1, Oxa1l, Pam, Patl1, Pcdhga6, Pde3a, Pigv, Pirt, Plcxd2, Plxdc2,
Pnisr, Ppfia4, Ppip5k2, Ppp1r7, Ppp2r1b, Ppp3cb, Ppp6r3, Prepl, Prex2, Prkaa2, Prkar2b, Prom1, Prrc2b, Ptcd3, Ptpn2, Ptprf, Ptpro, Rad51ap1, Rap1b, Rasgef1b, Rasgrp1, Rb1, Rbm12, Rgs4, Rgs5,
Rhot1, Rlbp1, Rnf152, Rnpc3, Sacm1l, Scn1a, Scn2a, Serpini1, Sfi1, Sgpl1, Sh3bgrl2, Sh3kbp1, Slc15a2, Slc20a1, Slc25a46, Slc30a5, Slc35e3, Slc38a6, Slc6a12, Slc6a9, Slitrk4, Slk, Smad5, Smndc1, Snap91,
Snhg11, Spast, Spcs3, Spred1, Ss18l1, Ssr3, Stag2, Stx7, Svip, Sytl2, Tasor, Tet1, Them4, Tmed2, Tmem106b, Tmem151a, Tmem161b, Tmem200a, Tpp2, Trim23, Trim44, Trpm3, Tshr, Tubgcp3, Ube2d3,
Uhmk1, Usp1, Usp11, Usp33, Usp34, Usp9x, Uty, Vipr2, Vps13b, Vps50, Wsb1, Xlr3b, Xrn1, Zfp125, Zfp207, Zfp266, Zfp354c, Zfp445, Zfp617, Zfp763, Zfp866, Zfp869, Zhx1, Zkscan3, Zmym2

Down-regulated or lower (250):
2210016L21Rik, Acot13, AI413582, Apoo, Arl2, Atox1, Atp5f1e, Atp5if1, Atp5mc3, Atp5me, Atp5mf, Atp5mg, Atp5mj, Atp5pd, Atp5pf, Atp5po, Atp6v1f, Atxn7l3b, Bex2, Bex3, Bola1, Calm1, Caly, Ccl21f, Cd63,
Cdh4, Churc1, Cisd1, Clpp, Cox4i1, Cox5a, Cox5b, Cox6a1, Cox6b1, Cox6c, Cox7a2, Cox7b, Cox7c, Cox8a, Coxfa4, Crabp1, Cryaa, Cryab, Cryba1, Cryba2, Cryba4, Crybb1, Crybb2, Crybb3, Crygb,
Crygc, Crygs, Ctsl, D8Ertd738e, Dad1, Dctn3, Ddt, Dynll1, Dynlrb1, Rho, Edf1, Egr1, Eif1b, Elob, Erh, Fabp3, Fabp5, Fbxo6, Fis1, Fkbp2, Fmc1, Fos, Fth1, Gm10108, Gm10123,
Gm10275, GM20390, Gm29216, Gnat1, Gng3, Gngt1, Gpx4, Grcc10, Gstp1, Guca1a, Hagh, Hbegf, Hcfc1r1, Hint1, Hsp90aa1, Lim2, Lsm7, Mboat7, Mdh1, Mea1, Mif, Mrpl17, Mrpl23-ps1, Mrpl34, Mrpl46,
Mrps12, Mrps14, Mrps16, Mrps21, Mrps6, Mt1, Myl12b, Myl6, Naa38, Ndufa1, Ndufa11, Ndufa12, Ndufa13, Ndufa2, Ndufa3, Ndufa5, Ndufa6, Ndufa7, Ndufa8, Ndufab1, Ndufb10, Ndufb11, Ndufb4c, Ndufb5, Ndufb8,
Ndufb9, Ndufs5, Ndufs6, Nedd8, Nhp2, Nicol1, Nkiras1, Nol12, Npy, Nr4a1, Ost4, Pde6b, Pde6g, Pfdn1, Pfdn5, Phgdh, Pin4, Polr2f, Polr2j, Pomp, Ppia, Ppp1ccb, Prdx5, Psma7, Psmb1,
Psmb3, Psmb4, Psmb6, Psmg4, Psph, Ptn, Rab33a, Rdh12, Resp18, Rgs2, Rnasek, Sag, Romo1, Rp9, Rpl10, Rpl13a, Rpl17, Rpl18, Rpl18a, Rpl21, Rpl24, Rpl26, Rpl27-ps3, Rpl32, Rpl35,
Rpl36, Rpl36al, Rpl37, Rpl37a, Rpl38, Rpl39, Rpl41, Rpl6, Rpl7, Rpl7a, Rpl9, Rplp1, Rplp2, Rps11, Rps13, Rps14, Rps15, Rps17, Rps18, Rps19bp1, Rps23, Rps25, Rps27, Rps29, Rps6,
Rps7, Rps7-ps3, Rps8, Rps9, Selenoh, Selenok, Sem1, Serf2, Shank1, Sncg, Snrpe, Snrpf, Sod1, Srp14, Srxn1, Ssbp3, Stc1, Stmn3, Supt4a, Tac1, Tagln3, Tbca, Tbcb, Tceal3, Tceal5,
Tceal6, Thoc7, Timm8b, Tma7, Tmem147, Tmem9, Tomm5, Trappc1, Trappc2l, Trir, Trmt112, Tuba4a, Txn1, Ubb, Ubc, Uba52, Uqcc2, Uqcc3, Uqcr10, Uqcr11, Uqcrb, Uqcrh, Uqcrq, Vgf, Zfp593os

Study: GSE122205
